# RAF1

Organism: Homo sapiens
Source: Harmonizome dataset LINCS L1000 CMAP CRISPR Knockout Consensus Signatures
Set type: gene perturbation
Association: gene-gene associations by differential expression of gene A following perturbation of gene B
Measurement: gene expression by L1000 assay

Raf-1 proto-oncogene, serine/threonine kinase. This gene is the cellular homolog of viral raf gene (v-raf). The encoded protein is a MAP kinase kinase kinase (MAP3K), which functions downstream of the Ras family of membrane associated GTPases to which it binds directly. Once activated, the cellular RAF1 protein can phosphorylate to activate the dual specificity protein kinases MEK1 and MEK2, which in turn phosphorylate to activate the serine/threonine specific protein kinases, ERK1 and ERK2. Activated ERKs are pleiotropic effectors of cell physiology and play an important role in the control of gene expression involved in the cell division cycle, apoptosis, cell differentiation and cell migration. Mutations in this gene are associated with Noonan syndrome 5 and LEOPARD syndrome 2. [provided by RefSeq, Jul 2008] (NCBI Entrez Gene Database, 5894)

Increased expression (250):
IFI27 TACSTD2 MT1X MT1F ADH1B TNFSF10 ANXA1 MT1E MT1H MT1G IFI44L MT1HL1 MX1 GNAI1 FXYD3 GNAS IFIT1 MT2A COQ8A AQP3 LGALS3BP SPRR3 MX2 SLC2A10 OAS2
AOX1 C1S PHLDA1 KRT7 ABLIM1 CSTA LHFPL6 IGFBP2 CSRP3 IFIT3 CXCL12 ALDH3A1 JPT1 KRT13 XIC ALDH1A3 PSAP S100A9 CD9 PSCA RBMS1 SLPI C1R DEFB1 C3
CLU CRISP3 TRIM22 DNAJC6 SERPINA5 FABP5 CNTN1 PDGFRA FKBP11 TFPI2 PPM1H WASHC4 ISG15 CP MICB GABRP IFI44 MKNK2 LMCD1 GAS1 CDKN1A CFI RARRES1 FABP4 CANT1
CHGB CFB MSMB OAS1 CAST MUC5B ANXA2P2 CYP4B1 ADIRF PTCH1 AKAP12 IFI16 ROBO1 CAV2 DKK1 TRIB2 KRT23 EEF1A2 BCL6 PI3 CHD7 CLDN10 ELF1 IFI6 HERC6
MAP1LC3B KRT19 EFEMP1 SERPINA3 RND3 WIPI1 MRPS16 CLIC5 TSPAN1 S100A7 PSMB8 KLF4 ATP5PD C7 S100A8 DRC9 DNAJB9 MUC5AC GNLY SERPINB1 SPOCK2 NPY1R LY6D HSPA2 SERPING1
IKBKE GNE FDXR ELL2 IL32 CLCA4 GM2A GOLM1 ME2 TUBB2A LAMA3 RPS27L ZMAT3 COL5A2 SFRP1 S100P CRYAB MYO1C IRS2 HPGD SERPINB2 TARBP1 SP110 ANXA11 ANK2
LMO2 OASL PBX1 SCEL SCGB2A2 PIK3R3 ABCA8 DKK3 TM4SF1 TSC22D1 FEZ1 TCN1 MPDZ CEACAM6 EGFL6 FMO1 PSAT1 RIOK3 GPX1 GPRC5A PHF11 S100A14 CDO1 S100A10 E2F2
CTSW GSTK1 TGFBR3 FRZB CITED2 SUPV3L1 SRPX ZIC1 PTGER4 NCALD IL1R1 AKR1B10 KLRB1 MGST3 PDIA3 DCLRE1C ALDOB MDFIC APBB2 TMEM255A ECHDC2 IRF9 NT5C2 SPRR2B NFASC
CA2 LGALS1 CYP1A1 RPS6KA2 OPTN IFITM1 SPARC SAMD4A ACTA1 RARRES2 RUNX3 F2R H2BC5 DLD WNT5A ARHGEF6 VCAN CAPN3 MIR22HG INAVA JAG1 FCN1 ARPC3 ADGRL2 KLHL41
MUC16 CXCL14 PNMA2 PLTP SVEP1 RSAD2 IL33R GBA1LP ADA TOX CRABP2 PLSCR4 HBD PKD1P1 PNMA8A S100A12 BCAT1 HNMT PITX3 CXADR PDZK1IP1 CLIP1 MAL PRNP NKG7

Decreased expression (250):
MAP7 SIRT3 REEP1 AKR7A2 GPER1 EFNB2 GNA11 CIAO3 IKZF1 BSPRY PRPF4 CXCL9 PCP4 DEGS1 SLC37A4 COL1A2 CGA CHKB CNPY3 ITGAE SH3TC1 GNG10 NVL ENPP1 MAP3K5
TIMM22 SC5D CASP10 PLK1 CIT NRGN IMPA2 GAS6 DNAJB14 H2AX CRLF1 SPP1 SKIC2 TMEM106C FAM13A ZBTB18 DHCR7 NBL1 GPR88 RPS4Y1 TACC3 GRWD1 AKR1C3 GSTM3 HMGB1
IARS2 GLB1L2 DGKZ TIMP3 KDM5D NID2 SPRY4 IFRD2 NFIC DDAH1 PGGHG RAPSN TRAPPC3 SPRED2 VWA1 AKR7A3 ELN MRPL12 NKX2-1 AURKB TMEM158 SMTN LMNB2 PRDX4 SLC29A1
TRAPPC4 SFTPB SFTPA2 KLHDC3 IPO9 DSP VEGFA TARDBP RACGAP1 UBE2S ATP7A PTGS2 RESF1 HMGB3 KIF4A ITPK1 CNOT3 TBXAS1 KDELR1 GLG1 GUCY1A1 SUV39H1 KIAA0930 CBX6 ST6GALNAC2
MSRB1 MYO5C ZNF544 EPHA4 EML3 MCTP1 FOXM1 TNFAIP6 GTSE1 VIL1 HNRNPL NUSAP1 MRPL20 ANGPT2 ZMAT4 AZU1 PFKL NOTCH3 EIF4G3 BIRC5 POLE SLC25A6 TMEM38B PDPK1 CENPM
TLR2 PRUNE1 CDS1 DPM3 MMP9 NSMF HPCAL1 CD44 MAD2L1 EPCAM AGAP1 RERE CHST1 INTS1 NFATC4 LBR PMM2 CCNB2 ACOT9 BCR H1-0 PAEP AKR1B1 TRMT2A SPINT2
TLE2 LDOC1 DGS2 NEFM GAL MAPT SFTPC IL6R GPC3 RAB40B PIP PSRC1 TIMM9 BRD4 EGFL7 TBL1X GTF3C1 PSMD13 NELL1 MBOAT7 MEGF9 TENM4 ARMCX6 GNMT SLC12A7
WIZ SPAG5 PIK3R1 ZW10 XRCC6 DVL1 LAPTM4B OVGP1 SMARCB1 ACSM3 DDC AGPAT5 KLF5 RAD21 ZBED5 ACAN MBD3 CLGN ABCC4 POLR2E ITGA5 APOBEC3B RGS5 NEO1 ACTL6A
PTP4A3 ARID1A MEA1 RUVBL1 HOXC10 NXF3 LPCAT1 DHX9 CYB5R3 DGCR8 MATN2 SLC7A8 UFL1 ASRGL1 DYNC1LI2 HSDL2 DLGAP5 RRAGA COL4A2 PKN1 NAA15 IFT122 ADGRF5 WDR7 EMP3
MCM5 TOP2A NEK2 FIS1 SSRP1 MTARC1 COL2A1 TNK2 CA9 PRC1 NUP188 TEX2 H2AZ1 POMT1 IGHMBP2 THAP12 CASP6 IPCEF1 NADK TMEM80 NNAT GRK2 ATP11B INHBA PTDSS2

Link: https://ncbi.nlm.nih.gov/gene/5894
